Organism: Mus musculus
Source: Enrichr library Microbe Perturbations from GEO
Set type: genes differentially expressed after infection
Resource: http://www.ncbi.nlm.nih.gov/geo/

Up-regulated or higher (374):
Sdhb, Cxcr3, Eef1g, Hnrnpk, Irf8, Rps27l, Eif5a, Rpn1, Cox5a, Psmb4, Gm13430, Ybx1, Rps2, Pclaf, Atp5pb, Rplp0, Snrpd2, Mki67, Gm3579, Tcl1b3, Pcna, Gm10709, Anp32b, Kpna2, Gapdh,
Gas5, Rpl27, Eno1b, Slfn2, Pomp, Bcl2a1a, H2ac23, Cks2, Spcs2, Cox6a1, Paics, Prdx1, Rbm3, Eif4a1, Rpl31-ps12, Gm10269, Rnh1, Mdh2, Mad2l1, Nudt21, Gm2710, Tcp1, Chchd2l2, Cks1b, Snx17,
Jchain, Bsg, Socs3, Snrpe, Rpl6, Pgam1, GM3601, H2-Q7, Picalm, Cndp2, Naca, Alyref, C1qb, Eif3i, Gbp6, Fen1, Ighm, Cenpa, Ctss, Esd, Slamf8, Tmed2, Rpl26, C2, Ssrp1,
B2m, Gm8225, LOC100503055, Sub1, Ran, Ranbp1, Top2a, Rpl36al, Pnp, Ighg2b, Mcm6, Hsp90aa1, Psmd14, Cct5, Ube2c, Ybx3, Atp5f1a, Ywhae, Ndufb7, Lsm3, Atp5f1b, Lgmn, GM2397, Psmc2, H2-T23,
Eif3g, Nhp2, Set, Psmb8, Cox7a2, Psmb9, Ifi205, Hsp90b1, Dek, Npc2, Eif3e, Hspd1, Sdcbp, Nme2, Efhd2, Calr, Hsp90ab1, Uqcrc1, Ldha, Rpl4, Cycs, Eif3b, Atp5pf, Tomm20, Tmem14c,
Atp5mc3, Ighg, Sod2, Lgals1, Atp5me, Gbp2, Impdh2, Fabp5, Ccl24, Blvrb, Cox6b1, Ifi30, Aldoa, Sdhd, Rpl7, Creld2, Gbp7, Arg1, Hmgb3, Ptma, Sec61b, LOC100504949, Ostc, Fcer1g, Psmb5,
Psmb7, Sumo2, Gzmb, Psmb3, Ly6c1, Ppib, Txn1, Ctsd, Snx5, Hmox1, Tpi1, Ctsc, Uqcrb, Edem1, Polr2l, Gzmk, Rpl10, Plin2, Capza2, Manf, Psma7, Psma2, Irf1, Ca2, Wars1,
Gm12508, Pdcd5, C1qbp, AU020206, Cox5b, Ndufb8, Akr1a1, Slbp, Rtraf, Ca1, Samhd1, Emg1, H2-T22, Atp5mf, Snu13, Stmn1, Arap2, Slc25a5, Csnk2b, Ssr3, Eif6, Timm23, Micos10, Rpl3, Cct6a,
Rrm1, Rbbp7, H2az1, Hmgb2, Atp6v0c, Eif4h, M6pr, Hspa8, Sec61g, Psma3, Nutf2, Fcgr2b, Psme2, Mrpl12, Prelid1, Gstp1, Phgdh, Psma5, Mcm5, Srgn, Tgfbi, Rpl27a, Cstb, Serpina3g, Ndufa1,
Ppa1, Ppp1ca, Hint1, Rexo2, Ptbp1, Snrpc, Ctla4, Cct2, Tomm5, GM19558, Gmnn, Npm1, Lgals3, Rab5if, Eif3k, Tnfrsf4, Dnajb11, Gpi1, Actg1, 3930401B19Rik, Ly6a, Vim, Mif, GM20253, Cox4i1,
Rilpl2, Clta, Ifi47, Cox6c, Chchd2, Arpc2, Ifitm3, Slc25a3, Rps26, Cox8a, Erh, Irgm1, Hspa5, Pgk1, Plac8, Ctsz, H2-K1, Pdia3, Cltc, Gzma, Atp5mc1, Cxcl9, Mcm7, Ccnb2, Hmgb1,
Lamp1, Ctsb, Psma4, Lilrb4a, Glrx, Tgm2, Tgtp1, Kars1, Rpl24, Cdk1, Coxfa4, Pkm, Eef2, Mt2, Gimap4, Fth1, Pfkp, Spcs1, Psmc3, Nap1l1, Hspe1, Psmb10, Banf1, Pnp2, Cfl1,
Psmd2, Ftl1, Lgals9, Psma6, Gm16374, Snrnp27, Xbp1, Rpl14, Ndufc2, Fbl, Uqcrfs1, Cyc1, Hmga1b, Psap, Mpeg1, Ndufv2, Igtp, P4hb, Vdac2, Ifng, Atp5mj, Hmgn2-ps1, Psmb2, Tma7, Birc5,
Psme1, Ppia, Lsm4, Fcgr4, Lrrc59, AW112010, Rrm2, Psmb6, Ighg3, Got2, Pou2af1, Vcp, Srm, Tuba1b, Pla2g7, Cdk2ap1, Ddx39a, Zbp1, Cd274, H2-Q6, Gm11847, Ube2s, Gars1, Psmd8, Rpl28,
Eif2s3x, Phb2, Clptm1l, Parp9, Nucleolin, Nkg7, Magoh, Ptpn22, Rpl7a, Phf5a, Iigp1, Hprt1, Ccna2, Morf4l2, Ifi27l2a, Tubb5, Selenoh, Ptpn1, Vdac1, Tkt, Hnrnpab, Nme1, Saa3, Stat1

Down-regulated or lower (226):
Fos, Erdr1x, Napsa, Zfp36l1, Flna, Rps16-ps2, Rps15a, Thy1, Fxyd5, Apoe, Anxa1, Atp2a3, Jund, Cd79b, Tprg1l, Klra3, Mcl1, Lyz1, Neat1, Stk38, S100a8, Ltb, Il1b, Btg2, Gnai2,
Myo1g, Hp, LOC630855, Sash3, Capg, Igh-VJ558, Nfkbia, Cd37, Selplg, Eif1, Rac2, Ezr, H3f3a, Atf3, Csf1r, Rps19, Ero1a, Sun2, LOC100048552, Dtx1, Ifitm1, H2-Ob, Clk1, Rps8, Arhgdib,
Rgl2, Shisa5, Cd24a, Hbb-b1, Ppp1r15a, Csf3r, Gpsm3, Cd79a, Hvcn1, Ddx17, Rpl39, Rps15, Foxp1, Ypel3, Dgka, Ddx5, Ccr7, Msrb1, Gm12481, Cst3, Rcsd1, Nsg2, Ccnl1, Ptpn6, Srsf5,
Lsp1, Gdi1, Plbd1, Rps7, Ngp, Arhgap4, H2-Eb1, Gm10268, H3f5, Rps6-ps4, Rpl34, Gripap1, Txnip, Tmsb4x, Gm4076, Tnfrsf13b, Cd53, Dusp2, Mbnl1, Ifitm6, Ankrd44, Rps27rt, LOC381765, Cd55, Rpl19,
Esyt1, Tmsb10, Egr1, Rabac1, Lyz2, Rasa3, Prkcb, S100a10, Ccm2, Crip1, Saraf, Ablim1, Arhgap45, Swap70, Mpo, Rpl36, Gm12191, Selenop, Morf4l1-ps1, Rplp1, Rbm39, Itgb7, Csk, Dock2, Stk17b,
Sh3bgrl3, Vps37b, Rps3, Alas2, Rsrp1, S100a9, Lck, Ier2, Bach2, Lcn2, Rpl13, Blk, Tsc22d3, Snhg8, Gga2, Fcna, Zfp36, Coro1a, Ncf4, Emp3, BC094435, LOC433053, Adgre5, Hcst, Cd52,
Ly6d, Nr4a1, Gm10335, Slc40a1, Igfbp4, Arhgef1, Tcf7, Rgs2, Ets1, Tnfaip3, Rpl38, Ppdpf, Ptprc, Dusp1, Cd72, Wfdc21, Rplp2, S100a11, Rpl37a, Btg1, Rps28, Cr2, Ltf, Rpl21, Ms4a1,
Limd2, Mycbp2, Spib, Add3, Tnfrsf13c, Alox5ap, Gramd1a, Hba-a2, Rpl13a, Rhob, Tyrobp, Ripor2, Use1, Stk10, Cnn2, Rps14, Cd19, Klf2, Gm6402, Ier5, Rps29, Cd74, Cxcr4, Ptp4a3, Myl12b,
Per1, Rgs14, Cd177, Macf1, Dnajb9, Tpt1, Camp, S1pr1, Rpl12, Crlf3, Grcc10, Junb, Rps24, Ubc, Rnf167, Lyl1, Smim14, LOC665506, Gm20559, Eif4a2, Cd8b1, Kxd1, LOC100503721, Rpl17-ps9, Trav9d-3,
Fcer2a

Gene set: Plasmodium chabaudi_mouse_white blood cells (WBCs) from spleen_GDS2524_microbe:186
Study: GDS2524
